Organism: Homo sapiens
Source: Harmonizome dataset CMAP Signatures of Differentially Expressed Genes for Small Molecules
Set type: small molecule perturbation
Association: gene-small molecule associations by differential expression of gene following small molecule perturbation
Measurement: gene expression by microarray

Increased expression (100):
FKBP1B, OASL, NEDD9, PDP1, NUP62CL, MAPRE2, DNAJC6, RPS6KA5, CYLD, KIAA0513, ZNF204P, AHNAK2, DLX2, GEM, ARL4C, FYN, ST3GAL5, CEP112, CRISPLD2, ARMCX2, GRK5, TSPAN5, SERPINB9, TUFT1, CSRP2,
PCDH9, ZNF10, CYP46A1, RAI2, IFI6, RUNDC3B, PKIA, TRIM2, ITPR1, NDRG1, WDR19, TXNIP, OTULINL, ZDHHC11, SERPINI1, RTN2, PPM1E, EFNA3, H1-0, MAP1B, ULBP2, CCDC28A, ITM2C, STON1, IFIT1,
DNAI7, GTF2B, KIFAP3, DHRS2, WDR47, RGL1, PAIP2B, SAT1, IGFBP3, ACSBG1, DNAJC12, ASAP3, CDKN2D, SLC17A7, LIMA1, PADI3, TENT5C, RGCC, SERPINE2, ATP7A, WIPI1, DUSP10, SELENOP, NXN, CXADR,
CLGN, CORO1A, INSIG1, VWA5A, TMSB15A, HEY1, NXPE3, DPYSL4, ADM, GLDC, NME7, MMD, RGS2, TMEM45A, ANG, ELOVL4, NME5, MLF1, GLRX, PRPH, REEP1, SYT11, PIK3CD, SIRT4, SH3GL3

Decreased expression (100):
FJX1 XBP1 STC2 TOE1 TRIB3 ST3GAL1 MSL1 LTBR RASGRP1 C1orf35 MCM9 EXOSC10 NUAK1 TRIM16 YJU2 UBXN8 PRR15L CALHM2 ARHGEF5 BRINP3 CXCL12 SMAD7 MYD88 DKK1 ADNP
TRMT2A FAM30A ZNHIT2 LY6G5C CBFA2T3 CCND1 IL15RA RBM23 SNRNP35 AP5S1 GTF2I SREK1 CYP26A1 UBL4A SOX12 GTF3C5 BANP SNHG20 NPY1R EGR3 POGK ARHGEF16 MEPCE THBS3 SEMA4C
ACKR3 IRS1 LMNB1 NSD1 NRIP1 KCTD15 ZC3H4 LRFN4 ADRA2C CTCF ZNF692 NPY5R CHKB P2RY6 CASD1 YAP1 GPR87 RPRD2 RGS19 TSKU GTF2IRD1 TLCD3A CBR3 TRIM8 INHBB
ZIC1 SMG9 UNKL HIRIP3 TSSC4 SLC6A14 COA7 SLC29A2 KEAP1 SFMBT1 UBTF GABPB1 IRX4 TMEM268 ZBED1 KAT2A ZHX2 PPRC1 ZNF652 NFIC MRM1 CIAO3 ZNF282 IRX5 LRP8

Gene list: trichostatin A-3243
